Set: Ribociclib_HS-578T
Species: Homo sapiens
Database: Harmonizome dataset Tahoe Therapeutics Tahoe 100M Perturbation Atlas
Description: Ribociclib perturbation in HS-578T cell line (Tahoe Therapeutics)
Set type: drug perturbation
Association: gene-drug perturbation associations by differential expression of gene following drug perturbation
Measurement: gene expression by RNA-seq

Increased expression (100):
SPARC, PABPC1, CADM1, ATP13A3, HSPA5, PTMA, VIM, HSP90B1, SPAG9, TRIO, NAMPT, ERO1A, ZFAND3, ZNF292, ANKRD11, USP3, KMT2E, QKI, CXCL8, WSB1, TFG, MRTFA, SPOCK1, RASA2, RLF,
PTK2, P4HA1, SQLE, NPM1, B2M, HSP90AB1, PPP2R2A, UGCG, UBR5, ELL2, RNF145, RPS8, SEPTIN7, FXR1, ARRDC3, CALR, CLINT1, UBC, IER3, KMT2C, PTP4A2, PDIA6, EEF2, GOLGA4, RPS6,
BHLHE40, OGA, TSC22D2, FOXJ3, PDE8A, RAB6A, FMNL2, MATR3, ADAM17, TAX1BP1, RYBP, DSTN, COPA, NPEPPS, WAC, MARCHF6, FN1, ACSL3, RHEB, TRAM1, NAP1L1, TM4SF1, DYRK1A, YWHAZ, CAMTA1,
SETD5, DENND5A, CTNNA1, YWHAQ, GARS1, FNDC3B, RPL5, MKLN1, UBA6, TOP2A, RNF24, RAB1A, RYK, PPP1CB, CCNL1, HELZ, ADAM9, GPBP1, MTDH, CSDE1, ECT2, FNBP1L, RBPJ, MED13L, RAD21

Decreased expression (100):
IGFBP3, NKAIN3, CDH13, GAPDH, PSD3, EXT1, FBN1, COL6A3, COL5A1, GBE1, GLIS3, NAV1, ASPH, ZBTB20, TMSB10, PLOD2, SEMA5A, PDLIM5, MT2A, VCL, ST3GAL1, HMGA2, DCBLD2, MAGI2, TRPS1,
CD44, LTBP1, PRELID2, PDE3A, IMMP2L, OSMR, LOC112694756, DPYD, HDAC9, EGR1, ITPR1, ATXN1, F3, ADAM12, COL1A1, PDE4D, CNTN5, AGAP1, SMYD3, ADAMTS6, SLC4A7, GOLGB1, ITPR2, CPQ, MYO1E,
AHNAK, CALD1, SLC24A3, FER, COL6A1, PLEC, RRBP1, INHBA, EPHB1, ZFPM2, COL7A1, IQCJ-SCHIP1, EGFR, SETBP1, UBE2E2, EFNA5, FRMD4A, PTPRG, SDC2, ABL2, FBXL7, PAPPA, ZBTB38, TIMP1, LOXL2,
ZEB2, NABP1, TGFBI, MAML2, COL6A2, STC1, INTS6, BBS9, KPNA4, RBPMS, ARHGAP22, MBNL1, ABI3BP, HMCN1, LHFPL2, ZNF644, RBMS3, FAM20C, BNC2, HAS2, GJA1, SULF1, NREP, IFI16, LGALS1
